Gene set: AW-13-3788_1uM
Species: Homo sapiens
Database: Harmonizome dataset NIBR DRUG-seq U2OS MoA Box Gene Expression Profiles
Description: Dose=1uM, N,N-dimethyl-4,4-diphenylbut-3-en-1-amine, Nav1.2 (Brain Type II) Sodium Channel Blockers targeting SCN2A (Novartis, 13465)
Link: https://pubchem.ncbi.nlm.nih.gov/compound/13465
Set type: drug perturbation
Association: gene-drug perturbation associations by differential expression of gene following drug perturbation
Measurement: gene expression by RNA-seq

Increased expression (34):
- RPL37 (ribosomal protein L37)
- RPS29 (ribosomal protein S29)
- RPL38 (ribosomal protein L38)
- RPL36 (ribosomal protein L36)
- C19orf33 (chromosome 19 open reading frame 33)
- ROMO1 (reactive oxygen species modulator 1)
- RPS21 (ribosomal protein S21)
- RPLP2 (ribosomal protein lateral stalk subunit P2)
- MRPL52 (mitochondrial ribosomal protein L52)
- RPL35 (ribosomal protein L35)
- SNU13 (small nuclear ribonucleoprotein 13)
- NME1 (NME/NM23 nucleoside diphosphate kinase 1)
- RPS27 (ribosomal protein S27)
- TMA7 (translation machinery associated 7 homolog)
- SSR4 (signal sequence receptor subunit 4)
- POLR2L (RNA polymerase II, I and III subunit L)
- RPS26 (ribosomal protein S26)
- UBC (ubiquitin C)
- MT1E (metallothionein 1E)
- RPL35A (ribosomal protein L35a)
- UQCR11 (ubiquinol-cytochrome c reductase, complex III subunit XI)
- UQCR10 (ubiquinol-cytochrome c reductase, complex III subunit X)
- TSTD1 (thiosulfate sulfurtransferase like domain containing 1)
- IFI27L2 (interferon alpha inducible protein 27 like 2)
- SNRPD2 (small nuclear ribonucleoprotein D2 polypeptide)
- CCL5 (C-C motif chemokine ligand 5)
- TMSB10 (thymosin beta 10)
- PPDPF (pancreatic progenitor cell differentiation and proliferation factor)
- CHURC1-FNTB (CHURC1-FNTB readthrough)
- PSMB3 (proteasome 20S subunit beta 3)
- ATP5F1E (ATP synthase F1 subunit epsilon)
- CDC20 (cell division cycle 20)
- S100A2 (S100 calcium binding protein A2)
- CCDC142 (coiled-coil domain containing 142)

Decreased expression (4):
RUNX2, LRRC23, CSTF1, AEBP2
